Gene list: BRD-K85606544_HKI-272_NOMO1_6.0_h_10.0_um
Species: Homo sapiens
Database: Harmonizome dataset LINCS L1000 CMAP Signatures of Differentially Expressed Genes for Small Molecules
Set type: small molecule perturbation
Association: gene-small molecule associations by differential expression of gene following small molecule perturbation
Measurement: gene expression by L1000 assay

Increased expression (125):
HMGCS1 FN1 BLNK DDIT4 IDI1 CLIC4 EPAS1 PCK2 LPAR6 TM7SF2 ACSL3 SERPINF1 SULF1 LDLR MSMO1 IDH1 CHAC1 EBP MAN1A1 MSMB TNFRSF21 1060P11.3 SLC7A11 FHOD3 ALDH4A1
SCNN1A SERINC5 MAP1LC3B PTGIS PEA15 FADS3 RCBTB2 VEGFA PEG10 RHOB CHN1 SHC1 SLC2A6 ALB IGFBP2 SLC7A1 TARS1 SQLE RUBCNL YARS1 INSIG1 CD24 SARS1 SMC1A SCD
ATF3 NIT1 NUPR1 CTH S100A10 MYO1B COL16A1 DPYSL3 CYP4B1 ELOVL5 DHCR24 ARG2 RARRES2 CIAO3 RGCC FABP4 GARS1 DUSP1 PHLDA2 LMOD1 HMGCR AEBP1 LSS MMP2 CEP15
NNMT AKAP12 HSPG2 MME CARS1 NOX4 HSD17B6 TNS1 ACAT2 SH3TC1 VAMP1 TMEM97 ROBO1 CBS NIBAN1 PHGDH DDIT3 AARS1 EZR INHBE GRB7 CYP51A1 SLC38A1 SC5D PSAT1
TUBA1A TRIB3 MFAP5 PSPH GAGE3 CAST DHCR7 ABLIM1 FGG FADS1 PPP1R3C TSC22D3 KCNK3 CRABP2 CSTA CAV1 ASNS TFAP2B SEMA3C GATA3 CRIP2 MARS1 GDF15 ATF4 DNAJB2

Decreased expression (63):
- ALDH18A1 (aldehyde dehydrogenase 18 family member A1)
- AMPD3 (adenosine monophosphate deaminase 3)
- ANK3 (ankyrin 3)
- ARPC5L (actin related protein 2/3 complex subunit 5 like)
- BST2 (bone marrow stromal cell antigen 2)
- CA12 (carbonic anhydrase 12)
- CCL18 (C-C motif chemokine ligand 18)
- CCL8 (C-C motif chemokine ligand 8)
- CCP110 (centriolar coiled-coil protein 110)
- CHI3L1 (chitinase 3 like 1)
- CHL1 (cell adhesion molecule L1 like)
- CP (ceruloplasmin)
- CTSG (cathepsin G)
- CXCL8 (C-X-C motif chemokine ligand 8)
- CYBA (cytochrome b-245 alpha chain)
- DKC1 (dyskerin pseudouridine synthase 1)
- DNAJC12 (DnaJ heat shock protein family (Hsp40) member C12)
- EGR3 (early growth response 3)
- EIF1AY (eukaryotic translation initiation factor 1A Y-linked)
- EIF4E (eukaryotic translation initiation factor 4E)
- FABP7 (fatty acid binding protein 7)
- GPM6A (glycoprotein M6A)
- GPM6B (glycoprotein M6B)
- GSTM3 (glutathione S-transferase mu 3)
- ID4 (inhibitor of DNA binding 4)
- IMPA2 (inositol monophosphatase 2)
- KDM5D (lysine demethylase 5D)
- KIT (KIT proto-oncogene, receptor tyrosine kinase)
- LTF (lactotransferrin)
- LY75 (lymphocyte antigen 75)
- MAP7 (microtubule associated protein 7)
- MFHAS1 (multifunctional ROCO family signaling regulator 1)
- MGLL (monoglyceride lipase)
- MGP (matrix Gla protein)
- MMP12 (matrix metallopeptidase 12)
- MRPL12 (mitochondrial ribosomal protein L12)
- MRPL3 (mitochondrial ribosomal protein L3)
- MRPS2 (mitochondrial ribosomal protein S2)
- MUC5B (mucin 5B, oligomeric mucus/gel-forming)
- MYCBP (MYC binding protein)
- NFATC3 (nuclear factor of activated T cells 3)
- NOLC1 (nucleolar and coiled-body phosphoprotein 1)
- PLAUR (plasminogen activator, urokinase receptor)
- PLEK (pleckstrin)
- PNP (purine nucleoside phosphorylase)
- PPIF (peptidylprolyl isomerase F)
- PROM1 (prominin 1)
- PRSS2 (serine protease 2)
- RCN2 (reticulocalbin 2)
- RELN (reelin)
- RNASE2 (ribonuclease A family member 2)
- SFRP1 (secreted frizzled related protein 1)
- SLC26A2 (solute carrier family 26 member 2)
- SPP1 (secreted phosphoprotein 1)
- SQOR (sulfide quinone oxidoreductase)
- SRGN (serglycin)
- TCN1 (transcobalamin 1)
- TENT5A (terminal nucleotidyltransferase 5A)
- TFF1 (trefoil factor 1)
- TFF3 (trefoil factor 3)
- TNFAIP6 (TNF alpha induced protein 6)
- TXNIP (thioredoxin interacting protein)
- ZIC1 (Zic family zinc finger 1)
